# BRD-K55116708_-666_A375_6.0_h_10.0_um

Organism: Homo sapiens
Source: Harmonizome dataset LINCS L1000 CMAP Signatures of Differentially Expressed Genes for Small Molecules
Set type: small molecule perturbation
Association: gene-small molecule associations by differential expression of gene following small molecule perturbation
Measurement: gene expression by L1000 assay

Increased expression (68):
IL1RN GALC SFN AKR1C2 RCAN1 PLAC8 IER3 SMAD3 ANPEP CYP1B1 CCL20 A2M GPX2 MCAM ANXA1 CDH19 1060P11.3 LYZ LGALS1 KRT18 CD36 LGALS3 FKBP1B DHRS3 AKR1C3
PLAT THBS1 AKR1C1 FTH1 MYOF CYBA HBB TGFBI NPTX2 HPGD CHI3L1 S100A4 ITGA6 SRGN SPAG16 TST EPS8 H1-2 SOX9 AKR1B10 DEPP1 RTN1 PPP1R3C GDF15 RGS2
MMP1 IGLL1 NQO1 ALDH1A3 EIF5A CIRBP LGALS2 CKLF TM4SF1 ITGB2 DDX17 PRKCA SLC7A11 ABCC3 SPINK1 ADIRF TFRC ADGRG6

Decreased expression (15):
- ASPN (asporin)
- BEX3 (brain expressed X-linked 3)
- CRK (CRK proto-oncogene, adaptor protein)
- CXCL13 (C-X-C motif chemokine ligand 13)
- HSP90B1 (heat shock protein 90 beta family member 1)
- LTF (lactotransferrin)
- MRPS2 (mitochondrial ribosomal protein S2)
- PWP1 (PWP1 homolog, endonuclein)
- PYCARD (PYD and CARD domain containing)
- RHOBTB3 (Rho related BTB domain containing 3)
- SLC39A14 (solute carrier family 39 member 14)
- SLPI (secretory leukocyte peptidase inhibitor)
- TCF4 (transcription factor 4)
- TNFSF10 (TNF superfamily member 10)
- UBE3A (ubiquitin protein ligase E3A)
